Organism: Homo sapiens
Source: Harmonizome dataset GEO Signatures of Differentially Expressed Genes for Viral Infections
Set type: virus perturbation
Association: gene-virus associations by differential expression of gene following viral infection
Measurement: gene expression by microarray

Increased expression (300):
RBM47 LRRD1 HERC6 IFI27 PREX2 PARP4 CRH HES4 LIMS1 PRICKLE2-AS3 RNF19B WAC FAM133A INO80D CLEC4C PCDHB19P CXCL11 S100A6 RNF17 LOC100506107 C19orf12 UBE2V2 LOC283788 PITPNB CXCL9
PIH1D2 PFN4 CXCL10 PCM1 MT1F IRX1 INO80 TEX26 C6orf62 OR9A1P ZNF592 DYNC1H1 LILRP2 ZNF275 ERICH1 PARP12 LGALS3BP DCX CIRSR TCEANC TAP2 BCORP1 TMEM217 FLJ13224 OXTR
LOC643733 PSEN2 APOL3 ESCO2 USP4 NFKB2 SLC2A3 NVL EFCAB13 SOX2-OT SERPINB9 YDJC PPFIBP2 MYD88 MARCHF8 LMTK2 CLDND1 TRIP6 ERBB3 FUS EGR2 NPEPPS CHAMP1 NKAIN3 P2RY8
ATXN7 KYNU POLR1HASP NDUFS4 SLC26A3 RBM26-AS1 LUM HLA-C NDN COX8C MIR155HG RC3H1 CELF4 RASGRP3 LMO2 GHDC ZNF578 IFIH1 ING5 FZR1 ZCCHC14 C4BPB KLF3 TMEM62 TRPC3
COMMD5 PENK ACY3 MOB2 NSL1 IFITM1 LOC729083 SYNJ2 PSEN1 ZNF263 PIP4K2C LOC100294145 LMNB2 CST3 H1-0 SLC25A31 LY6E AAMDC AP1AR SIX3 HEMGN STAT1 TENM1 HLA-A FLJ13744
CCDC38 HSPB9 ASCL1 XCR1 ATF3 PTGDR SAXO2 TIAM1 ISG15 CASD1 HLA-DMA RPS6KA6 APOBEC3G PATZ1 HLA-E MMP10 UBE2E1 ZFYVE27 CHD7 AKAP7 ADAM10 TMEM67 CCDC47 PSMB9 AURKB
MAP2 RCAN1 LOC100131939 KALRN SPRYD3 CTSF GLE1 TMEM232 BAIAP2L1 CATSPER3 GPR26 TRIM8 KLF17P1 PSMA1 LOC374443 HCG18 CTAGE9 HTR2A FASTKD5 RNF114 MRM3 CEP128 COQ7 GBP4 TDRD7
FNDC3B ZNF880 PABIR3 CNTN4 MGC12488 ZFP42 EXOSC6 TPM3 EFCAB11 TENT5A PMAIP1 IRX3 PTGS2 L3MBTL4 TAX1BP1 OAS3 ST18 ZFAND2B CMPK2 ZNF436 ZNF461 TEX9 FLJ32955 PGS1 CP
SLC43A3 MRPS18C SLC15A3 CHP1 CAMKK2 SLC35B2 SYNRG FOXP4 ZNFX1 STX4 HECTD3 GNAI3 WDR26 SPPL3 SENP2 ETV3 SAMD9L BST2 IGKV1-5 SCN2A H2AC15 SLC7A6OS CCL5 LATS1 SLC60A1
MT1E BTRC TBCC ZNF274 ELL RASSF9 NAT8B UMPS BRD3 BEST4 USP42 YWHAQ IFIT1 ADAR RAB9A PNPT1 B3GALNT2 HCP5 MT1H PATE2 SNX6 CD28 TRIM21 ZNF718 MT1G
CSAG2 RPL34-DT TNNC2 IGF2BP2-AS1 MRPL27 RGS12 GBP1 SRRM1 PUM1 JAK2 DNAH1 PPP1CC LOC100507477 SMAD3 CDC50B MAGEF1 COQ2 SYNPO2 RAMAC ZNF831 SF1 CD40 FRG1 DYNLT2 GUSBP15
MYB GABRB1 SLC15A4 KNL1 MAK16 VNN3P ZNF443 NF1 KRTAP3-3 YPEL5 ARHGEF10L TRMT10B TIFA OR51B6 TLX1 LOC285627 MAFK WDR86-AS1 TEAD1 LOC149351 CDK17 PSMA4 LAP3 IFI35 ZCCHC2

Decreased expression (300):
EEF1G, RPS7, PLA2G4D, COL24A1, SRPRB, ATP13A5, LOC339260, BACE1, DAZL, PXMP4, THOC7, SHLD2, SLCO1A2, AKT2, EGLN3, ZC3H3, LTBP3, CYB561, MAP9, EREG, GOLGA3, PPFIA2, SETD7, TAPT1, HNF1B,
DEXI, OR1J4, LINC00518, GMPPB, PLOD1, PTOV1, BZW1, ABHD3, ARHGAP28, SPHK2, SNX27, DIP2C, PBX3, DKFZP761C1711, KRAS, SRP54, SCFD1, AP2A2, VCP, MPPED2, CMTM4, HLA-DQA1, ELAVL2, CCNI, AKT3,
TFE3, SPOUT1, ADCK2, H1-8, SELENBP1, FBXO2, BCKDK, UQCC5, KIF24, PTPRB, MYO1E, IL20RA, HS6ST2, OR5E1P, ZNF547, MORC1, ZFP28, CCDC198, GRHL3, FYCO1, SYNM, FCSK, PYROXD2, GALNT7, FKBP4,
PHF24, FAM89B, XBP1, DECR1, HGSNAT, MS4A1, PMCHL2, ZW10, PTPN9, PMP22, SERF2, FCGR1A, LOC285043, VPS52, ARHGEF10, INSM2, HSD17B4, TDRD1, KCNH5, SNRNP200, KIAA1755, PIK3R2, GANAB, SIM1, PTEN,
GFM1, COL1A1, EDNRA, LOC401522, MTO1, NR1I2, CERS5, OSBP, ARL17A, PDIA3, DESI1, CCDC171, TMEM25, KRT10-AS1, CAPN2, LUZP2, PPP3CA, TSPAN3, OR3A2, DKK2, ERGIC1, SIAE, IGSF1, PITRM1, FCGRT,
C14orf39, FTL, UNC13B, NOP14-AS1, TRIM61, SEL1L, LOC100506476, LOC285500, SOX30, TSPAN33, CWH43, HIPK2, GCFC2, PCCA, CHRM3-AS2, MKS1, COL4A2, PCBP1-AS1, FNTB, CCDC88C, EFCAB6, HDAC8, OGN, DDB1, DPY19L2,
AKR1C2, ZIK1, CRELD2, PRDM5, SERTM1, PLXNB3, ZNF460, PLCB1, FAM153B, LY6G5C, CERK, ESD, PIP4K2B, MIMS2, PIEZO2, DBN1, PIPOX, FUT9, PRORP, EZH1, PMPCB, ATP13A3, TRHDE-AS1, ATP5IF1, RAB1A,
PCBP2, UPF3B, RPL37, BNC2, RPS15A, KDELR1, TMEM35A, SHC4, OLFM3, DPP7, ZNF560, PTPN13, ADGRF2P, PIGV, AKAIN1, KLHL22, SSR3, CORO2B, SLC68A1, ZNF710, LINC00301, PTPRN, ITGA2, NT5DC1, LOC285389,
LOC100507194, USP21, COL4A5, CAD, RFTN2, SEC61A2, SCRN2, ADAMTS5, SLC25A19, PPP3R2, GPM6A, LONRF2, PRDX4, AIFM1, CHID1, ZNF546, SND1, ZNF785, VPS53, ADGRL3, KLHL32, TRPM6, SCTR, MYO7A, DEUP1,
H2AZ2, ST6GALNAC1, GNG11, THBD, PTCD1, UGT2B28, ROGDI, MARK1, CEP41, CFAP251, MRPS15, FANCC, KLHDC7A, ZNF444, LGALS13, RPS29P28, RAP2A, WNT5B, PLXNC1, LIG3, C1QTNF7, LMX1A, BCL2L10, IFRD2, VARS2,
DPH5, MTHFS, MAN2C1, MUC15, GIPR, UPK1B, DNHD1, IQGAP2, DPP9, KCNE3, LOC100996671, RNF167, WSCD1, SH3GL2, XKR6, ZC3HC1, OBSL1, ESYT1, MARCHF9, RPA1, OGFOD2, ETS1, COL1A2, HUWE1, TIMM21,
LOXL1, NME1, ZCCHC24, SGSM3, C7, MRAS, DRC3, IQCF1, ZNF333, CNTNAP5, EXOSC2, HMCN1, REXO4, TIMM17A, KRTAP4-8, DNASE2B, MRPS27, TMA7, TCP1, ASB17, LRP1, APOA1, ERG, DHCR7, MRPL12

Gene set: HCV_8week-No IFN-a_None_GSE37715
Study: GSE37715
Link: http://www.ncbi.nlm.nih.gov/geo/query/acc.cgi?acc=GSE37715
